Organism: Mus musculus
Source: Enrichr library RNAseq Automatic GEO Signatures Mouse
Set type: genes differentially expressed between conditions of a GEO RNA-seq study

Up-regulated or higher (250):
Cdkl1, Efnb2, Acss2, Dact2, Iqgap2, Naip3, Adam12, Pcx, Scd2, Padi2, Eeig1, Ckmt1, Nop56, Crabp1, Klhl12, Vav3, H2-T13, Gsto1, Oaf, Rdh1, Dr1, Cpxm1, Fads2b, Pim3, H2-DMb2,
Itgb6, Med24, Tmtc4, Arhgef4, Cobl, Fcsk, Slc2a3, Pfkfb3, Tmem200a, Rnf128, Alcam, Sbspon, Eya2, Igkv12-98, Tmem158, Mphosph8, Drd4, Nrip1, Dgat2, Elovl5, Gtf2f2, Alox15, Col6a6, Srm, Fxyd4,
Gas2, Hbb-bs, Slc41a3, Macroh2a1, Ap3b2, Fbxw28, Chst11, Dio2, Rbm20, Glns-ps1, Ripply3, Adamts14, Atp1b3, Hbb-bt, Anpep, Dcxr, Grhl2, Ighv1-71, Gm34303, Srxn1, Gsr, Plet1, Glul, Dhcr24, Lamb3,
Ccl28, Naip6, Col6a2, Hddc2, Tmprss11g, Msx1, Prag1, Slc26a2, Sprr2f, Slc28a3, Pafah1b3, A2m, Krt8, Naip5, Ppp2r2b, Rfng, Padi1, Bspry, Gps1, Naa25, Ube2ql1, Golph3, Pls3, Epb41l4a, Slc25a10,
Tmem268, Gm10238, Il17rb, Scube1, Tspan1, H2-T11-ps, Lpcat3, Ighv5-17, Tmem92, St8sia5, Tmem229b, Slc13a5, Lrp8, Gck, Atic, Nfkbia, Slc39a14, Kctd14, Pde7a, Myd88, Rel, Zfp961, C2, BC025446, Lig3,
Marcksl1, Elf3, Far1, Hunk, Thrsp, Ighg1, Clec10a, Sec23b, Cldn3, Slc6a12, Adissp, Fasn, Me3, Slc7a11, Sprr2a3, Nudt19, Hba-a1, Rlf, Nopchap1, Plekhs1, Dsc2, Flvcr2, Cystm1, Ap1s3, Slc25a48,
Lrpap1, Pdcd4, Jam2, Pla2g4a, P2ry14, Arl4c, Rmnd5b, Haus8, Dlx5, Pth1r, Rasd1, Alkal2, Sox7, Hk2, Sox17, Cbr2, RP23-145I16.3, Fut2, Gcnt3, Whrn, Ippk, Rnf149, Ngfr, Cited4, Plp2rt,
Cxcl14, Chdh, Naip1, Lzts3, Chmp1b, Ank, Fcgbp, Celsr2, Calb1, Aifm1, Hmbs, Clcn5, Nars1, Stx18, Egln1, Pmvk, Tex2, Trabd2b, Nhp2, Coro2a, Pax2, Slc1a1, Gadd45g, Elmo3, Kcne1,
Cbs, Ltf, Irf6, Nup93, Add2, Slc39a2, Atp2c2, Mab21l3, Htra1, Gsdmc2, Dnah14, Sprr1a, Alas1, Large2, Noxa1, Rcor2, Thyn1, Hdc, Slc6a13, Ildr1, Fam184b, Ezr, Rac3, Atp2b2, Nde1,
4930579G24Rik, Lipg, Kazn, Mapk13, Rpl30-ps10, Insl6, Csf3, Ptpn5, Mfsd2a, H2-Ea, Atp1b1, Rab40b, Ppp2r2c, Kif5c, Igkv3-12, Fermt1, H2-T10, Rims3, Spsb4, Psmd3, Hydin, Socs1, Stat5a, Adamts16, Lpar3

Down-regulated or lower (250):
1700001F09Rik, 1700049E17Rik1, 1700049E17Rik2, Abca8a, Abca8b, Abcc4, AC244694.1, Acp3, Acsl4, Adgrg2, Adi1, Afap1l1, Aff3, Angpt2, Apela, Arhgef37, Arl4d, Arrdc3, Atp11a, Atp13a4, Atp1a2, Atp6v0a4, Atp6v0d2, Basp1, Blnk,
Bmf, Boc, C1qtnf7, C2cd4a, Calb2, Calcoco1, Ccdc136, Cd55, Cds2, Cebpa, Cep120, Cfh, Chodl, Chrnb1, Cited2, Clip3, Col4a6, Cpe, Cpsf4l, Ctla2b, Cwh43, Cyp1b1, Depdc7, Depp1, Deptor,
Dhx40, Dpysl2, Dram1, Ecm1, Efemp1, Efna1, Enpp2, Entrep2, Epb41l2, Epb41l4b, Epdr1, Epha1, Eps8l2, Erbb3, Erich3, Esyt2, Exd2, Extl3, Fam117b, Fam174b, Fbln1, Fbxo32, Fga, Fgd3, Fgf9,
Fgg, Fhl1, Fnbp1l, Foxo1, Foxp1, Frem1, Fry, Fst, Fuom, Gabarapl1, Gabrp, Galnt15, Galnt16, Ggh, Gm10376, Gm19680, Gm2832, Gm3486, Gm3573, Gm3676, Gm7247, Gm7367, Gm8104, Gm8615, Gnb4,
Gnpda1, Gpt2, Gpx3, Grb7, Grhl1, Gstm5, Hmga2, Hmgcs2, Hnf1b, Hrk, Hspa2, Htr1a, Htra3, Igf1, Igf1r, Igf2r, Igfbp3, Il20ra, Inmt, Insig2, Irs2, Itga1, Itgb8, Kank3, Kat6b,
Klf2, Klf6, Klf7, Klhl24, Kng1, Kng2, Kremen1, Krtap17-1, Lama2, Lepr, Lifr, Limk2, Lipf, Map1lc3b, Map3k5, Mapk1ip1, Mgat4a, Moxd1, Mrps6, Myo1d, Myzap, Ndrg1, Nfe2l1, Nfe2l3, Nid1,
Npas2, Npy, Nt5e, Olfm1, Paox, Pcsk6, Pde5a, Penk, Piezo2, Pla2g7, Plekhg1, Plekhh1, Plekhh2, Ccn3, Ppp1r26, Pkd2, Prob1, Prss35, Ptgdr, Ptger2, Pgf, Ptn, Pxdn, Rab11fip1, Rasgef1b,
Reep4, Rgs2, Rin2, Rassf4, Rnase1, Rnase4, Rnf150, Rnf186, Rnf39, Rprm, Rubcn, Ryr3, S100a7a, S100pbp, Serinc5, Serpina3n, Sertad4, Sfrp4, Sftpd, Siral2, Slc12a2, Slc25a27, Slc39a4, Slc39a6, Slc39a8, Slc45a4,
Slc5a3, Slc6a14, Smad5, Snx33, Spaca7, Speer4e2, Spink1, Spock2, Sult1d1, Syne2, Tac2, Me1, Tjp1, Tlr4, Tmem176b, TMEM28, Tmem62, Tmprss13, Tmx4, Tnxb, Tox3, Trhde, Trib2, Trib3, Trio,
Trp53inp1, Trpm4, Trpm6, Trpv5, Trpv6, Tspan8, Ttc39b, Ttll6, Txnip, Unc13b, Unc80, Vipr2, Vps13d, Vsig10, Vtcn1, Vwa2, Vwf, Wdr19, Xbp1, Ypel3, Zfp169, Zfp395, Zfp521, Zhx3

Set: Foxo1 Progesterone Embryo Implantation GSE72895 1
Study: GSE72895
